Set: Dhx9 Npm1 Silencing Rna-Seq GSE124626 1
Species: Homo sapiens
Database: Enrichr library RNAseq Automatic GEO Signatures Human
Study: GSE124626
Set type: genes differentially expressed between conditions of a GEO RNA-seq study

Up-regulated or higher (250):
CALU, PPFIBP1, PCSK7, ASNS, PPP2R1B, TAPT1, SPCS3, RABGGTB, MT2A, BOD1, HSP90AA1, REPS1, HMGA2, U2SURP, KHNYN, RASA3, PODXL, QRSL1, GSTZ1, MAGEA12, CENPE, PJA2, ESPL1, LVRN, DHX16,
ERCC5, AKT3, CNOT7, C19orf33, UAP1, WWTR1, JOSD1, NR2F2, BIVM-ERCC5, GATC, PDIA4, ITPR3, ATG12, WDR1, GARS1, SPRY4, ZNF83, SERPINF1, CDO1, GALNT11, TRUB2, PSMG4, SEPTIN10, ZNF655, MARS1,
RCC2, DUSP6, PRR11, FXR2, ANKRD12, CEP170, GSE1, SPTLC2, SCAF11, BANF1, PAQR7, GUSB, E2F2, DNAJC3, PHF7, HMGN2, TRMT2A, ATP11B, GPAT3, CYRIB, ANKRD20A5P, GAS6, ANXA1, TBC1D2, MOK,
PKIB, PPP1R14A, AP3S1, SON, SLC36A1, ILF3, DPYSL3, INO80E, ZNF512B, G3BP2, NUDCD1, ITPRID2, VLDLR, SYNE1, NRAS, PYGO2, RPL34, SEL1L, YTHDF3, DCAKD, TNFRSF25, TEX261, TRMT112, CD68, NRIP1,
WDR5, MAGEA6, PDCD6, GOPC, SPIRE1, NSMF, MCRS1, RESF1, KRTAP2-3, MTAP, ZCCHC3, ODC1, ITGA6, MET, EHBP1L1, HOXB2, XRCC4, STAG3, SFXN3, RSL24D1, KATNAL1, RAD54L2, SPP1, ESYT2, INPP5K,
SBNO1, NTSR1, WSB1, XRRA1, UNC119B, SOCS7, PLEKHG5, SLK, H1-10, TSPYL4, GAS2L1, QDPR, RPS18P9, ZNF839, SCAF1, GINS3, ANPEP, IGFBP3, RAB7A, EGR1, AIDA, CENPF, SMYD2, H3-3A, MAPKAP1,
CLDN1, NSD2, PBX3, TTL, PLCD3, CDC26, RFK, LETMD1, STMN1, RBPJ, STX12, MAP2K4, AKAP9, WDFY2, EIF3B, TOR4A, ISOC1, SYCP2, GPRC5A, SCRN1, RTCB, CSRP1, BCL2L1, RRS1, FLOT2,
CD59, GOLGA4, C6orf62, ZNF519, DDX18, VGLL4, SPINT2, CDK19, MCFD2, AAGAB, PTPMT1, MSH5, CCND3, CENPH, ELOA, MSH5-SAPCD1, SLC7A2, CWC15, MSRB3, SMAP1, TADA3, DDIT3, COX6C, TRAM2, ENTR1,
YBX2, FAM32A, SMURF2, CNDP2, FAM168B, RPRD1A, NRBF2, BLMH, MEX3D, SRPRA, EMP1, GRWD1, RP13-33H18.1, EIF5B, PIP4K2A, RCC1, RIF1, CIT, FCGBP, TOMM20, SLC31A1, MCL1, CIRBP, BUB3, SLC7A9,
RAVER2, SLC4A7, KLF2, STAG3L1, CTB-50L17.10, CCNC, MRM2, DYNLT3, SYNE3, STC1, STAG2, ZFR, MAGEA3, PTPN14, ANKRD52, TMED7-TICAM2, FAM217B, RPL7L1, SH2B3, ARL1, MBTPS1, DDX10, UBXN8, ASPM, LARP4

Down-regulated or lower (250):
NR6A1, KCTD15, INSIG1, HYCC2, RPUSD3, IWS1, CREB3L1, FAM91A1, TMEM109, IL1RAP, EPB41L2, NID1, COL12A1, AC009022.1, FAM114A1, THAP11, PLXNB2, PRSS23, NR3C1, ZFYVE9, DHCR7, SH3D19, DENND5B, SPC24, ARHGEF10,
CCDC86, LRP4, MTSS2, CC2D1B, COL11A1, ZHX2, GRHPR, FRAS1, HSPG2, ELOVL6, NFKB2, ABI1, DHCR24, ARSB, FLNC, NPM1, KCTD2, RRM2, MOXD1, UBE4B, HIP1, SNTB1, SEMA6B, DCP2, NR2F6,
MICB, BLTP3B, DNMBP, ADAM22, EIF4EBP2, UROS, MTDH, GXYLT1, PHLPP2, RPS6KA3, GNA11, ZDHHC12, DAZAP2, FOXP4, FANCC, TRIM37, BTRC, PLOD1, BHLHE40, BNIP3, CGN, MPV17, LAMC1, RNF145, AFF1,
NUP50, STX3, GPR107, MRS2, WBP1L, CYTH3, DOP1B, PAM, BTAF1, DDAH1, RAB15, MYPN, MICALL1, CBX5, WWP1, RAPGEF1, NFU1, GALNT10, RFLNB, SPARC, ADGRG6, CDKN1A, RAPGEF2, IGF2BP1, MYH9,
ARF4, EPS15, MAZ, GNA12, RECK, ATP2B4, ME3, UGGT1, RTL8A, KIF3B, MKRN1, NACC2, NIBAN1, ITGA1, CDKN2B, NOTCH2, PLOD2, KDM5B, NEK9, INTS8, MAST2, IGF2BP2, SKIL, RFC2, CCN1,
ARID3A, MDN1, PXDN, CLSTN1, LIN7A, POU2F1, MAGED1, EPS15L1, PER3, TMEM245, VPS33A, ITGA5, PRKAB2, SCD, FREM2, TXN2, IDE, P4HA2, SNAPC3, FBXO2, CDK6, PUS7, LRRK2, CCN2, KIFBP,
CD82, KIF21A, ZNFX1, TANC1, KPNA6, BMP1, ADAM19, TGFB2, ALDH7A1, PIK3R3, MICA, SDC2, SUMF2, PCNA, ANKFY1, SFXN5, HAUS4, ID1, MAP7D3, SNX12, KPNA1, DNAJC11, RAB1B, MCAM, MAP3K14,
DHX9, SCN2A, TMEM132A, ROBO1, CPEB3, HECTD4, TET1, GLG1, SPHK1, NDUFS1, HABP4, FN1, ITGAV, TAGLN2, SETD5, UBE2J1, RDX, TFPI2, FSD1, NUP210, TNFRSF21, STK40, TTYH3, KRT80, TGFBR2,
PTTG1IP, DNMT3A, TAPBP, PRPS1, UBE2K, RTL8C, DTL, MAD2L2, IER3, SAE1, MAPK14, MED15, KNTC1, POLR2A, PLEKHA5, SLC6A6, SLBP, LGMN, ATP10D, LDLR, CCDC97, TRIP10, NDUFB1, ELL2, HMGCS1,
SOCS3, MSMO1, PIK3CB, LIN28B, FASN, GALNT2, ATXN1, TNFRSF9, CHD7, GNB1, GJA1, RCN1, LMAN1, DDX21, HLA-A, ATG14, UGT8, GTF2A1, PEG10, MED12L, NOTCH3, FAM222B, SYNPO, LOXL2, ANAPC7
